Set: SCN9A knockdown 96h HEPG2
Species: Homo sapiens
Database: Enrichr library L1000 Kinase and GPCR Perturbations
Set type: genes differentially expressed after knockdown, knockout, mutation or overexpression of the named gene
Resource: https://clue.io/

Up-regulated or higher (300):
ACE, ACLY, ACOXL, ACTB, ACTL7A, ADGRL3, AFDN, ALAS1, ALPK1, ALX4, AMACR, AP4E1, APOL5, APRT, ARHGAP25, ARHGAP28, ARL4C, ARSD, ASB4, BIN3-IT1, BLK, BTG4, C1QTNF1, CAP1, CCAR2,
CCDC177, CCDC40, CCDC92, CDKN2A-AS1, CDX4, CHRNA4, CHRNE, CLCA3P, CLDN11, CRB1, CRHR2, CYP2A6, CYP2R1, CYSLTR1, DBH, DDX4, DDX52, DNAAF11, DNAJC28, DRD4, DTX3, DUX4L8, EFCAB14, EFCC1, EFNA2,
ELOA2, EMC2, ENTPD1, EPM2A, EPN2, ESRRB, ESS2, EXOC6B, FAAH, FAM215A, FASTKD3, FBN2, FBXO11, FBXO4, FGF8, FLJ11292, FN3K, FNDC8, FOLR1, GART, GBX1, GCM2, GDNF, GFOD2, GFRA1,
GLP2R, GLRA3, GNPTAB, GON4L, GPR17, GPR4, GPR6, GPR68, GPR85, GRIP1, GRK4, GRM3, GRM5, GSC2, GTF2A2, H2BC11, H4C7, HCRTR1, HLA-DRB4, HMGN5, HNRNPAB, HOXB8, HR44, HRH4, HSD17B1,
ICAM3, IFNA16, IFNA8, IL23A, IL4, IL6R, IMPG1, INSL6, INTS15, IP6K2, IRGC, JMJD6, KANSL3, KIF16B, KIR2DS2, KIR3DL1, KLHL12, KLHL35, KLHL4, KLK15, KLRA1P, KNL1, KRTAP2-4, KRTAP9-9, LBX1,
LDAH, LGALS13, LHX5, LIMD1, LINC00588, LINC00837, LMTK2, LOC100507164, LOC220077, LOC647070, LPAL2, LRRC3, LTF, LY6G6E, LZTR1, MAGIX, MAML1, MAPK4, MC3R, MCPH1, MGAM, MGC13053, MGC2889, MKNK1, MLH3,
MLLT1, MLNR, MTMR7, MYCN, MYEF2, MYO7B, MYO9B, MYRF, NBR2, NEK7, NF1, NOP14-AS1, NOX3, NPHP1, NPVF, NRDE2, NUP188, ODF2, OGT, OR12D3, OR7E87P, ORAI2, OVOL2, PAFAH2, PAK5,
PAPOLB, PAXIP1, PCDHA5, PCDHA6, PCDHB17P, PCDHGA11, PCDHGA8, PHF7, PIK3R5, PIP4K2B, PLA2G2F, PLP1, PMS2P2, POLR1F, POU3F2, POU6F2, PPARA, PPIAL4A, PPP1R37, PPP1R8, PPY2P, PQBP1, PRKACG, PRKDC, PRM1,
PSG3, PSMB2, PSMC3IP, PSORS1C1, PTGES3, PTH, PVR, PYCARD, RAC1, RADX, RARS1, RARS2, RASSF7, RAVER2, RFPL3S, RFX1, RLBP1, RNASE1, RNF126P1, RNF19A, RNF32, RPL10L, RPL37A, S1PR5, SBF1,
SCN8A, SCTR, SIGLEC8, SIRT4, SLC25A30, SLC26A1, SLC49A3, SLC7A4, SLIT3, SMG6, SMR3A, SOCS7, SOX14, SOX18, SPICE1, SPIDR, SPIN2A, SPTLC3, SSX7, ST6GALNAC2, SUV39H2, TACR1, TACR3, TAF1, TAF7L,
TAPT1, TAS2R14, TAS2R3, TBL1Y, TBPL1, TECTA, TEF, TEFM, TEX12, TEX28, TH, TIAM2, TIMM17A, TLX3, TMEM143, TNNI3K, TREM2, TREML2, TRIM23, TRMT44, TRPC5, TSBP1, TSPAN2, TSSK2, TTC22,
TTTY2, TUB, TUBA8, ULK4, USP2, VENTX, VENTXP1, WNT3, WSCD2, XCR1, XPNPEP3, ZBTB33, ZNF180, ZNF324B, ZNF355P, ZNF440, ZNF471, ZNF480, ZNF576, ZNF667, ZNF674, ZNF771, ZNRF4, ZPR1P1, ZWILCH

Down-regulated or lower (300):
SIDT2, RPL31, STUB1, ATP2B4, MEP1A, CCPG1, TPT1, SPAG7, SPP1, AVL9, DECR2, SEL1L, MUC5AC, TAF10, C11orf16, DDX24, EDF1, MBNL1, AGFG1, KIF5C, ABCB7, OGG1, LOC730101, COX8A, B4GALNT1,
PPIH, CLCN1, RNF111, DNAJC22, E2F5, MOSPD3, PPM1F, SRP54, FKBP1B, RHOT1, ANXA7, UGGT1, SPN, LRP1, COG2, CRTC1, DNAJA3, HUNK, DSCAM, GUCY1B2, UFM1, KCNJ15, CATR1, MUTYH, SUPT20H,
ACBD4, ENTPD2, TCL1B, RHO, PEX16, SLC25A14, PYGB, HIGD2A, ACTR1B, KIF5A, KCNC4, MPPED1, WNT8B, MON2, FAM66D, LOC80054, R3HDM4, HAMP, TAX1BP1, RRP15, TMCO1, TNMD, SLURP1, UBN1, COL7A1,
PPIA, SULT4A1, STK24, CHRD, AOAH, PDC, NIPSNAP1, DNTTIP2, MRPL40, IL13, TNFSF9, KPNA3, VCL, USP8, KDM4C, CHRNA1, AAAS, PRKAA2, GPR35, SEC24C, RPS3, HTR5A, AFTPH, PPP1R11, PPARD,
KCNA6, ITSN2, SMPD1, GCNT1, INKA2, PDE6H, GSTM1, MYO1F, ZNF358, SEMA4G, ALDH3B1, MUS81, ENDOU, TNK1, DDX49, TUT1, ADD2, VPS51, KSR1, ZNF34, PLIN2, HTR6, MYO1A, LILRA1, CTF1,
ZNF267, URM1, MRPS34, RDX, VCX2, PRR5, CD2BP2, ADRA2A, PSMD1, COL13A1, CASC3, MERTK, STOML1, RBM17, SCAMP2, IKZF4, PDK4, SH3GL1, NPAS1, CLDN4, RPN2, PTGDR2, KANK1, TBX19, ADAM19,
LY6D, TEX10, ATP5MG, BCL6, RPS4X, NRDC, PROZ, IDI2-AS1, VASP, ANKH, FXR2, SLC15A2, FABP2, PRR3, AKR7A2, LEMD3, NUCB1, GRM4, VPS13C, RCL1, NUMA1, USP25, LIN7C, GRIP2, SLC37A4,
FAXDC2, SLC9A5, INO80B, RBL1, IL5, MED8, LOC155060, TXNRD2, TLCD3A, SYNGR1, TENM4, ZKSCAN3, GLP1R, RPS24, GYG1, ATP6V1E1, LGALS3BP, GK, PLCD1, PSPN, SGF29, CNTNAP2, FAM13A, PARP6, ZMIZ2,
GABBR1, NPLOC4, CDK19, GLB1, HEATR3, DPAGT1, HAUS5, CDH15, SRGAP3, ATF7IP, STAG2, LTB4R, PLCB2, CLCN3, RBM14, SHPK, ATAT1, UBOX5, CORT, KIF1C, CLBA1, AAGAB, MIA2, H1-6, EIF2AK1,
HMGB1, ADAP1, SKP1, TIGD6, TIMELESS, CD207, CCDC9, STAT2, PDX1, SERGEF, MRPS27, MTDH, VIPAS39, CDIPT, TLE6, UBA5, CAMK2G, LIF, HIVEP1, CPPED1, KCTD7, SLC16A7, TBL2, NSA2, NAA15,
LETMD1, VAPA, PARP4, PRPF39, GSR, USP11, BCAR3, PPL, ZNF7, TYMS, TRAPPC3, GCHFR, GRK2, ROR1, RRAGA, CHRNA9, HKDC1, ANP32CP, ZNF208, GNS, BCOR, LRRC61, OR1A1, THRA, CLTB,
LARGE1, JAK3, KMT5B, STATH, DNMT3B, OSBPL10, GSTM2, MRPS16, ESD, ALDH7A1, EDEM1, TMEM165, ABI2, ADGRD2, PAPOLG, WASF3, ENGASE, GOLGA2P5, BPHL, LGALS2, ANK1, PTPRF, LAMA1, RASAL1, ARID4A
